# BB-11-JI42_0.01uM

Organism: Homo sapiens
Source: Harmonizome dataset NIBR DRUG-seq U2OS MoA Box Gene Expression Profiles
Set type: drug perturbation
Association: gene-drug perturbation associations by differential expression of gene following drug perturbation
Measurement: gene expression by RNA-seq

Dose=0.01uM, 8-(1H-indol-4-yl)-6-[(3R)-3-methylmorpholin-4-yl]-2-[(3S)-3-methylmorpholin-4-yl]-9H-purine, FRAP1) Inhibitors;Mammalian Target of Rapamycin (mTOR targeting MTOR (Novartis, 60148924)

Increased expression (18):
- NDUFA11 (NADH:ubiquinone oxidoreductase subunit A11)
- UBC (ubiquitin C)
- RPS10-NUDT3 (RPS10-NUDT3 readthrough)
- RPS3 (ribosomal protein S3)
- NOC4L (nucleolar complex associated 4 homolog)
- RPS29 (ribosomal protein S29)
- HHATL (hedgehog acyltransferase like)
- RBP1 (retinol binding protein 1)
- NUDT10 (nudix hydrolase 10)
- GAPDH (glyceraldehyde-3-phosphate dehydrogenase)
- RPL15 (ribosomal protein L15)
- ARHGEF39 (Rho guanine nucleotide exchange factor 39)
- RPL18 (ribosomal protein L18)
- PRR20G (proline rich 20G)
- RPS21 (ribosomal protein S21)
- UFSP2 (UFM1 specific peptidase 2)
- TSPO (translocator protein)
- SNRPA (small nuclear ribonucleoprotein polypeptide A)

Decreased expression (43):
SEC61G, COTL1, COG4, COA6, MAGEA4, ARID3A, HLA-B, SRD5A1, CKLF-CMTM1, SYVN1, PPIC, ENO2, DHRS2, HNRNPA2B1, PFN2, KIF3B, IER5, SIL1, CASK, TSR2, PPT2, C12orf75, RPL11, RIN3, B9D2,
LSM1, BUD23, VMA22, TOE1, IPO11, MISP, PDIA6, ACTN1, ZNF467, SERPINH1, DHRS13, MAPK1IP1L, PEX13, PDE7A, C6orf89, EFTUD2, PYCR2, ERAL1

Link: https://pubchem.ncbi.nlm.nih.gov/compound/60148924
